Organism: Homo sapiens
Source: Harmonizome dataset CMAP Signatures of Differentially Expressed Genes for Small Molecules
Set type: small molecule perturbation
Association: gene-small molecule associations by differential expression of gene following small molecule perturbation
Measurement: gene expression by microarray

Increased expression (99):
- RUNX1 (RUNX family transcription factor 1)
- SMARCA2 (SWI/SNF related BAF chromatin remodeling complex subunit ATPase 2)
- LMAN1 (lectin, mannose binding 1)
- ORAI2 (ORAI calcium release-activated calcium modulator 2)
- ELAVL3 (ELAV like RNA binding protein 3)
- APBB2 (amyloid beta precursor protein binding family B member 2)
- DDO (D-aspartate oxidase)
- VGLL3 (vestigial like family member 3)
- ZNF783 (zinc finger protein 783)
- HIPK3 (homeodomain interacting protein kinase 3)
- KPNA5 (karyopherin subunit alpha 5)
- PLEKHB1 (pleckstrin homology domain containing B1)
- CHST11 (carbohydrate sulfotransferase 11)
- URB1 (URB1 ribosome biogenesis factor)
- TIAM2 (TIAM Rac1 associated GEF 2)
- SCNN1A (sodium channel epithelial 1 subunit alpha)
- SNCA (synuclein alpha)
- STX3 (syntaxin 3)
- PAOX (polyamine oxidase)
- CDKL1 (cyclin dependent kinase like 1)
- SEMA3F (semaphorin 3F)
- SNX1 (sorting nexin 1)
- ACE2 (angiotensin converting enzyme 2)
- DNAL4 (dynein axonemal light chain 4)
- HLA-DOA (major histocompatibility complex, class II, DO alpha)
- TMT1A (thiol methyltransferase 1A)
- SLC8A1 (solute carrier family 8 member A1)
- MYL10 (myosin light chain 10)
- FZR1 (fizzy and cell division cycle 20 related 1)
- SOS2 (SOS Ras/Rho guanine nucleotide exchange factor 2)
- EDN1 (endothelin 1)
- ZSCAN2 (zinc finger and SCAN domain containing 2)
- TNFRSF8 (TNF receptor superfamily member 8)
- UBE3B (ubiquitin protein ligase E3B)
- RAD54B (RAD54 homolog B)
- NPY (neuropeptide Y)
- SLC16A6 (solute carrier family 16 member 6)
- IDH2 (isocitrate dehydrogenase (NADP(+)) 2)
- STAC (SH3 and cysteine rich domain)
- PTGDS (prostaglandin D2 synthase)
- GDPD3 (glycerophosphodiester phosphodiesterase domain containing 3)
- INO80B (INO80 complex subunit B)
- COL2A1 (collagen type II alpha 1 chain)
- WIZ (WIZ zinc finger)
- DOP1B (DOP1 leucine zipper like protein B)
- KDM5C (lysine demethylase 5C)
- RCE1 (Ras converting CAAX endopeptidase 1)
- ZNF589 (zinc finger protein 589)
- ZNF767P (zinc finger family member 767, pseudogene)
- FSCN3 (fascin actin-bundling protein 3)
- RARG (retinoic acid receptor gamma)
- PER2 (period circadian regulator 2)
- RHOBTB2 (Rho related BTB domain containing 2)
- SLC17A7 (solute carrier family 17 member 7)
- IGHM (immunoglobulin heavy constant mu)
- CNPPD1 (cyclin Pas1/PHO80 domain containing 1)
- IFNA16 (interferon alpha 16)
- CFLAR (CASP8 and FADD like apoptosis regulator)
- WDTC1 (WD and tetratricopeptide repeats 1)
- GPC3 (glypican 3)
- HAUS5 (HAUS augmin like complex subunit 5)
- KIF25-AS1 (KIF25 antisense RNA 1)
- KHK (ketohexokinase)
- HIC2 (HIC ZBTB transcriptional repressor 2)
- EIF3F (eukaryotic translation initiation factor 3 subunit F)
- LRRC37BP1 (leucine rich repeat containing 37B pseudogene 1)
- GLS2 (glutaminase 2)
- GGA2 (golgi associated, gamma adaptin ear containing, ARF binding protein 2)
- CSPP1 (centrosome and spindle pole associated protein 1)
- KRT83 (keratin 83)
- MYRF (myelin regulatory factor)
- MZF1 (myeloid zinc finger 1)
- ETV1 (ETS variant transcription factor 1)
- PCDH11Y (protocadherin 11 Y-linked)
- EML3 (EMAP like 3)
- TM2D1 (TM2 domain containing 1)
- MFGE8 (milk fat globule EGF and factor V/VIII domain containing)
- HYAL3 (hyaluronidase 3)
- ELMO2 (engulfment and cell motility 2)
- EFS (embryonal Fyn-associated substrate)
- SENP3 (SUMO specific peptidase 3)
- PRKACG (protein kinase cAMP-activated catalytic subunit gamma)
- GLRA1 (glycine receptor alpha 1)
- SLC48A1 (solute carrier family 48 member 1)
- PPP1R7 (protein phosphatase 1 regulatory subunit 7)
- SPACA9 (sperm acrosome associated 9)
- SPTLC2 (serine palmitoyltransferase long chain base subunit 2)
- INSL6 (insulin like 6)
- COL21A1 (collagen type XXI alpha 1 chain)
- GAP43 (growth associated protein 43)
- ANKRD1 (ankyrin repeat domain 1)
- ODAM (odontogenic, ameloblast associated)
- FLJ11292
- TPR (translocated promoter region, nuclear basket protein)
- COBLL1 (cordon-bleu WH2 repeat protein like 1)
- SMC1A (structural maintenance of chromosomes 1A)
- IGF1 (insulin like growth factor 1)
- YY1 (YY1 transcription factor)
- SLC9A2 (solute carrier family 9 member A2)

Decreased expression (98):
CRADD ZBTB10 MBTD1 GID4 MTG1 LPAR3 MEX3C CNTNAP3B OCEL1 DYNC2H1 ARHGAP45 TSPYL2 HPS6 GLCE TMEM209 TBC1D19 DPH2 GPATCH3 ZXDC MAGEH1 IRAK4 IL4R NHERF1 PEX10 BEX1
ACYP2 IL10RB ZNF324 ATG7 MRNIP KRT15 TRPV1 FIRRM UBQLN4 TTC23 SCN1B TAGLN3 USB1 SND1-IT1 SCAI MYBL2 ERMP1 TRIM21 CDKN2AIP POLM HLA-J CCDC68 EGLN2 GAA DYNC1I1
PLEKHO2 IPPK RBM4B SNORA21 DEAF1 EMSY ARL14 MITF DIP2A PTGS2 PTPN9 ZBTB39 SNX15 PCID2 TGFB3 BRWD1 FOXC1 COQ4 CRYBA2 HAMP KCNN4 ATP13A2 PUS7L APOLD1 NOL12
ZNF813 VEZT P3H2 GPATCH2 COMMD8 IFIT2 HOXC4 ATAD3A NINJ1 ZFHX3 ZNF571 ZNF10 OR7E47P CSGALNACT1 DYRK3 RAD54L2 C6orf47 PELI1 NXPE3 BAK1 RIN1 PARD6A TOP6BL

Gene set: cefmetazole-5868
